Organism: Homo sapiens
Source: Enrichr library LINCS L1000 Chem Pert
Set type: genes differentially expressed after treatment with a drug or compound
Resource: https://clue.io/

Up-regulated or higher (67):
ABHD6 ADRA1A ALDH7A1 ALG12 ANAPC5 APOOL ASAH1 ATXN10 B4GALT4 BCL7C BRD3OS BUB1 CCND2 CFAP68 COL11A1 CPSF4 CYP2A7 DTNA EPS15 FAM234B GPATCH1 GPATCH8 GPR137 HAVCR1 HSPB3
HTR5A HUNK ICAM2 IDH3B IFT81 IL16 ITGA2B ITGB1BP1 JAK3 JPT2 KAT7 KBTBD11 KHDRBS3 KLHL9 LRPAP1 MARS1 MTHFD2 NDUFS3 NOX4 NPR1 NPRL3 NRXN2 OGT OLFM1 OR10J1
PGAM1 PRY PSORS1C2 PTMA PWP1 RAB3GAP1 RPS6KB1 RTN3 SOS2 TAF1A TBC1D1 TCEAL4 TM4SF1 TOX4 ULK2 ZNF821 ZXDB

Down-regulated or lower (50):
ABCC3, ABHD6, ADAMTS2, AKR1C1, AKT3, AMT, AMZ2, AP1S2, AP3S2, ARHGAP35, ASAP3, ASIC2, ATF4, ATP2B2, ATP6V0A2, ATP6V1C1, B3GALT1, B4GALT7, BABAM2, BCAT2, BNC2, BTBD3, CASP10, CCDC33, CCDC40,
CCDC81, CCL22, CDK16, CEP83, CORO1A, CRY2, CYLC1, CYSLTR2, DENR, DSG2, ESRRA, EVA1B, FASTKD2, FBXO38, FPR2, GOLGA1, HADHA, IKBKE, LRRC14, NALF2, PNMA2, POLD4, TBPL1, TMEM258, ZNF586

Gene list: CPC017 A549 6H-BRD-A95445494-10.0
